AE-28-LX10_1uM
Homo sapiens, Harmonizome dataset NIBR DRUG-seq U2OS MoA Box Gene Expression Profiles

Dose=1uM, n-Hexadecylphosphonocholine, Angiogenesis Inhibitors, proliferation inhibitor targeting PCYT1A (Novartis, 3600)

Link: https://pubchem.ncbi.nlm.nih.gov/compound/3600
Set type: drug perturbation
Association: gene-drug perturbation associations by differential expression of gene following drug perturbation
Measurement: gene expression by RNA-seq

Increased expression (32):
- FKBP1A (FKBP prolyl isomerase 1A)
- RPS9 (ribosomal protein S9)
- CENPM (centromere protein M)
- DHPS (deoxyhypusine synthase)
- OR2AG2 (olfactory receptor family 2 subfamily AG member 2)
- CUTA (cutA divalent cation tolerance homolog)
- PRDX5 (peroxiredoxin 5)
- RPLP2 (ribosomal protein lateral stalk subunit P2)
- APRT (adenine phosphoribosyltransferase)
- SNRPD2 (small nuclear ribonucleoprotein D2 polypeptide)
- BLVRB (biliverdin reductase B)
- LOC112694756 (uncharaterized LOC112694756)
- EIF3C (eukaryotic translation initiation factor 3 subunit C)
- POLR2I (RNA polymerase II subunit I)
- LSM7 (LSM7 homolog, U6 small nuclear RNA and mRNA degradation associated)
- C19orf33 (chromosome 19 open reading frame 33)
- UCK2 (uridine-cytidine kinase 2)
- CYB5R3 (cytochrome b5 reductase 3)
- ABHD14B (abhydrolase domain containing 14B)
- S100A6 (S100 calcium binding protein A6)
- PNKP (polynucleotide kinase 3'-phosphatase)
- HLF (HLF transcription factor, PAR bZIP family member)
- CDC20 (cell division cycle 20)
- NDUFA3 (NADH:ubiquinone oxidoreductase subunit A3)
- COX6B1 (cytochrome c oxidase subunit 6B1)
- SLC3A2 (solute carrier family 3 member 2)
- POLR2J (RNA polymerase II subunit J)
- RPS5 (ribosomal protein S5)
- MAGED2 (MAGE family member D2)
- KRT17 (keratin 17)
- NME1 (NME/NM23 nucleoside diphosphate kinase 1)
- BLOC1S1 (biogenesis of lysosomal organelles complex 1 subunit 1)

Decreased expression (1):
CAPN2
